# MST1R knockdown 96h HCC515

Organism: Homo sapiens
Source: Enrichr library L1000 Kinase and GPCR Perturbations
Set type: genes differentially expressed after knockdown, knockout, mutation or overexpression of the named gene
Resource: https://clue.io/

Up-regulated or higher (300):
SERGEF, SYCP1, RAB6A, KRTAP4-7, APLP2, CFAP410, MED25, NFRKB, ESS2, ANKRD36BP2, MAGEB3, GRIK2, COLQ, IBA57, RAB11FIP1, TSHZ2, TBC1D17, MAFB, RPL41, TTLL5, DNAJC4, RAD21L1, IMPG1, TAF13, KCNV2,
DHRS12, GPX5, KNL1, SPO11, MBD2, PMFBP1, ZBTB22, COPE, WRNIP1, SRRT, CCDC144A, LRTM1, HMGXB3, RAB9BP1, H2BC13, DNM2, EIF4A2, CROCCP3, DDIT4, STAT2, PAFAH2, PRSS23, SUGP2, N4BP3, ZNF287,
ARFGEF2, RPS18, CTSD, PKDREJ, BOK, CHD4, MTRF1L, PTPRA, SLC6A2, KLHL24, DKFZP434C153, CA5B, AP4E1, HYDIN, CEP162, PPARA, G6PC2, RAB2A, LILRB5, KCNJ5, AGRP, PRO2964, KEAP1, RIPPLY3, PDC,
OR7E24, MVD, SART1, LRRC3, HBP1, SOX30, TBX1, HNF4A, HEXA, BMP3, RPS6, SPI1, SOX1, SPIN2A, ZNF780B, RPS23, APBB3, RNF32, XYLB, TPT1, SCN11A, RPL23A, IGLV6-57, ELL, KRT19P2,
GPR137, FAM182B, ZNF493, OR2J2, EEF1A1, IKZF4, IGH, PLA2R1, INTS1, ZNF76, SOS2, NPRL3, LAMB4, DCLK2, MAP2K7, MCM3AP, FGF22, GRK4, ELOA2, CASP2, H2BC11, TRPC5, TAS2R7, PKD2L2, OR3A1,
GCM2, F7, FAM8A1, PPBPP2, MARCHF2, EXOC6B, SLC25A30, P4HA2, GOLGB1, NEU2, NPHP1, RTF1, DENND6B, CDY1, SLC2A4, TMEM143, SLC12A3, LECT2, DIAPH3, SNRNP70, FLJ11292, HDAC5, LARP7, PTGS2, RREB1,
ST3GAL5, OPRPN, ZKSCAN8, SYT12, AMELX, MAN2C1, SLC5A12, PCSK6, AP5Z1, TCF3, RBM26, RAVER2, NBR2, HDLBP, INE1, PCDH11X, ATF7, JAK3, PTPN18, MVP, TSC2, RPL32, EZH1, DUSP21, ARSD,
MAGEB4, APC2, LATS1, IRGQ, XRCC1, LMTK2, LPL, RUNX1, CCDC9, XCR1, MCCC1, MAPKAPK5, DHDDS, MDM4, PROZ, SLC25A31, CYLC1, TIGD6, SMIM2, NOP14-AS1, TK2, LZTR1, OSBP, LOC729164, OR3A2,
NAALAD2, SEMA3D, TMEM8B, BTRC, LOC100093698, THAP9, SYF2, CDK16, PDE6A, FAM204A, FAR2, QPCTL, MKRN3, C5AR2, RTCA, FABP2, ZNF254, MAU2, LCT, KRIT1, CLOCK, ORAI2, CCDC82, RASGRF1, H2AC15,
LMBR1L, CEBPD, RNF40, MAPK8IP3, BAHCC1, PACS1, CPLX2, P2RX3, NDUFAF5, RPSA, TRMT44, GABARAPL3, F2RL3, VHL, OR11A1, KIAA1654, EXOC7, ZNF221, ZXDB, FCGR1A, TRPV5, NR5A1, ZNF157, RAB40A, GNAT1,
STK25, RPL21, DOP1A, GOSR2, OPRD1, SPIDR, SYCE1L, RNF17, XAB2, GON4L, SPTLC3, PURG, KCNA1, CYTH2, H2AZ2, KCNC2, VPS53, ZNF355P, SMIM14, HAMP, OGA, RNF122, ZNF234, DIDO1, NOTCH1,
ITGA9, FUT7, EDDM3A, SPATA31F2P, SPPL2B, MRNIP, RECQL5, HUWE1, RPL39, ALPI, SAA3P, CCT8L2, TBC1D30, NDUFB8, ERGIC3, ROPN1B, GYPE, WDR5B, DCAF8, B3GALT4, C14orf93, RPS27, NUDT13, IFNW1, DYRK1B

Down-regulated or lower (300):
IL1RAPL1, TEX13B, RAD54L, DCLRE1B, TRMO, SSX5, ADAMTS8, BIRC5, MTMR8, PHLPP2, SPTLC1, FARS2, CENPM, TMCO1, CDC6, CAND1, MGAT5, CAMK2B, SYDE1, OR1F2P, LOC400084, E2F1, EIPR1, OR10C1, PPP1R12A,
TRBV10-2, RFC2, GSN-AS1, DHODH, RNF8, SMARCD1, TRA2B, GEMIN7, PSME2, ADRB3, FRS3, CDC20, SEMA4F, HSD17B10, THOC7, CAMSAP1, CDC25C, FEN1, RIF1, TAF1A, EIF5A2, RMI1, ASF1B, ADAM19, HTR7P1,
KCNAB3, CDC25A, SPAG7, ANKS1B, MOS, LYPLA2P1, ATR, NOS1, RXFP3, AUNIP, PIWIL2, TMOD1, CRADD, EDA2R, COL13A1, GPR68, FHL3, SCN5A, TMF1, GMEB1, CNGB3, FANCC, OR5I1, CCDC134, HJURP,
TOP3A, GRIP1, RPN1, RANBP1, MIER2, FRMD4B, EXOG, RFC5, PKMYT1, LPAL2, MPC2, PHF2, CCDC30, BMP8A, PLEKHA8P1, MCPH1, YY2, SMYD5, TNK1, PDE7B, PUS1, COX10, CFAP74, PRMT8, PZP,
CHAF1B, GART, TIMELESS, HROB, MRPL20, ADRA1D, EMSY, ICMT, GYS2, CHRNE, PCNA, NAA35, EP400, WDR74, TRPC7, TFDP3, CEP85, CTNNA3, PML, ADARB2, TSSK1B, EXOSC2, MTHFR, GUCY2D, NR2E1,
KYAT1, RRP8, ZNF391, SNTB2, DISC1, NTN1, CENPO, URB2, PVT1, JMJD6, TAP2, KCNC3, HMOX2, SH3TC2, CST8, ZC3H14, GJA9, MRPS18C, RBMS2, CDK1, GATB, AKAP5, TEX13A, COL21A1, PLEKHB2,
LLGL1, PTPA, ZNF771, ATAD5, DARS2, LIMK1, LENEP, GRAP2, FGF17, ERCC6L, PSIP1, MAPK8IP1, KLHL22, OPA1, PHLDB1, MPIG6B, IHH, RYR2, ASNSD1, SETD4, PRR3, APOBEC2, ADAM20, GABRG3, TEDC2,
CLIP1, DHX34, KISS1, ZNF41, FOXD2, SUCLG1, PARPBP, NSD3, CBLB, BRCA2, ZP2, BFSP2, AOC2, FGF16, CD6, NUP188, TNIP3, LOC730227, AMHR2, HTR1D, GDF15, SMG6, DDX28, CCDC33, PRPF38B,
TBL1Y, DSCC1, CASR, MYH15, GINS3, TMC7, SRF, RRM1, LMO1, RBMY2FP, HOXB8, CPSF4, H3C3, BUB1, PDLIM7, PHF8, CDKL5, RUVBL1, LRRC36, MORC3, TYMS, TACR3, LHX5, GTSE1, GPN1,
TUBA8, FAM120C, ARMC7, MRAS, POU3F3, SCLY, TRAV8-3, OR2H1, NPC1L1, EXO1, ELAC2, SUV39H2, CDK13, TSSC4, AFG2B, TRAIP, IER3, PHAF1, SRSF7, NABP2, SOCS3, NRF1, CFAP46, SLC66A1, OBP2A,
NCR1, RITA1, KIR3DX1, ACKR2, AP4S1, GLE1, FICD, MED27, ZNF384, CD226, TTLL3, CDCA8, IRS4, INTS7, XPO4, RCVRN, CDX4, TNPO2, GRM4, EPHA2, STARD8, ZNF143, LOC100129648, NT5M, KIF15,
PGRMC1, PDE11A, COA1, H3-4, RAD51, POP1, SLC25A17, LOC440792, CCT2, ADRB1, C22orf31, CLDN9, MNX1, SLC5A7, PRIM2, ELK4, CNGA3, SSTR1, OVOL1, DNAJC11, RABIF, ZNF79, KIF1C, MRPL58, ASMTL-AS1
